# Hyperlipidemia C0020473 rat GSE3512 sample 38

Organism: Rattus norvegicus
Source: Enrichr library Disease Perturbations from GEO
Set type: genes differentially expressed in disease samples or models against controls
Resource: http://www.ncbi.nlm.nih.gov/geo/

Up-regulated or higher (277):
Atp5mk Slc10a1 C4a Rpl21 Slc22a7 RGD1309362 Mgst1 Itih1 Fgg Cyp2a2 Btg1 Ubd mt-Co1 Smoc1 Ppp1r3c Cyp2c12 Pcbd1 Ttr Fgl1 Lipc Ifit2 Gsta1 Nsdhl Inhbe Hrg
Acsl4 Vkorc1 LOC100365106 Stmp1 Serpind1 Snrpel1 Ugt2b34 Hjv Srebf1 Lpcat3 C9 Adh1c Aqp9 Ppib Tst St3gal6 Rpl13a Stac3 Cox6c Ddhd1 G0s2 Polg2 Rdh7 Atf5 Amy1
Ndufb5 Pklr Rup2 Iyd Nit2 Ndufb1 Acot2 Hbb-b1 Ctsh Fetub Hp HBA1 Ndufa1 Nt5e Spink1 Ehhadh Plg Tmem14c Cfh Glul Spp2 Cyb5r3 Vtn Etfdh Slc13a4
C1r Akr1c12 Hpx Lypla1 Rup2l1 Ppp1r3b Crot Rpl22l1 Scpep1 Mgst2 Fgb Mt1a Cldn3 Gck Fga Idh1 Asgr2 Aadac Cd81 Apoc1 Gstp3 Sult2a6 Sod1 Upb1 RT1-CE2
Lonp2 Cyp4a1 Fn1 Pgpep1 Atp5mc3 Apoh Aldh1a1 Apmap Cpt1a Cfhr2l1 Sub1 Suclg2 Fads1 Bdh1 Hsd17b2 Rgn Hmgb1-ps33 Akr1d1 F10 Sdc4 C6 Dgat2 Hbbl1 Prlr C8a
Pxmp4 Cul4a C8g Apoa2 Serpina4 Acat1 Saa4 Sult1e1 Selenop Ddx5 Acly Bcl6 Cd164 Smlr1 Acaa2 Cyp8b1 Paqr9 Tsc22d1 Abhd17c Apoe Plbd1 Aldh1a7 Qprt Calm2 Osbpl11
Slc19a2 Obp3 LOC683399 RT1-CE16 Clpx Aldh2 Dbi Bhmt2 mt-Cytb Hhex Lipa Cd36 Abhd2 Fabp1 Fads2 Cyp4a3 Eef1a1 Capns1 Pzp2 C4bpa Apoc2 Akr7a2 Cd302 Tmsb4x Slc34a2
Zfp354a Tf Agxt2 Ghr Acadl Cp Slc22a28 Nfe2l2 Plin2 Wfdc2 Pigr C4bpb Gstz1 P2ry2 Serpina6 Alb Slpi Wfdc21 Itih2 Slc27a2 Coq8a Pc H6pd Pgrmc2 Tdo2
Echs1 Cyp2b3 Prdx4 Hmgn1 Acot4 Cyp4f1 Fth1 Decr1 Abcg3l4 Ldha C5 Apoa1 Itih4 S1pr1 Hsd17b13 Apoc3 LOC100912086 mt-Co2 Avpr1a Prkab1 Scly Nupr1 Sult1c3 Ttpa Cfb
mt-Nd3 Ugt2b15 Glrx5 Atp5me Ifi27 Hadhb F2 Nr0b2 Amy2a3 Acsl5 Bst2 C1s Pex11a Cxcl12 Irgm Dnajc19 Sat1 Cyp2c23 Herpud1 Rhou Acsl1 C3 Aldh1l2 Angptl4 C13h1orf115
Scd Hbb-bt Ca3 Sez6 Errfi1 Slc25a1 Serpinf2 Rnase4 Gbe1 Cat Cyp2c6 Otc Serpina3c Fabp7 Serpina11 Serping1 Nnt Xylb Rcan1 Mtarc1 Pcsk9 Ahsg Pcyt2 Lamp2 Cfi
Hsd17b6 LOC501038

Down-regulated or lower (323):
Aadat, Aass, Abcb11, Abcc2, Abhd14b, Acad11, Acadm, Acadsb, Acox2, Acsm3, Acy1, Adh4, Adk, Afm, Agmat, Agmo, Agt, Agxt, Ahcy, Akr1c1, Akr1c14, Akr7a3, Alas1, Aldh1l1, Aldh7a1,
Amacr, Ambp, Ang, Angptl3, Apoa4, Arf1, Arg1, Asl, Ass1, Atox1, Atp5mc1, Atp5mf, Atp5pb, Atp5pd, Atp6v0c, Atp6v1d, Baat, Bckdhb, Bsg, Cbs, Cd14, Cd63, Cd74, Cdc50a, Cers2,
Ces1c, Ces1d, Ces1f, Chchd10, Cisd3, Comt, Cox4i1, Cox7a2, Cps1, Crem, Crp, Cryl1, Csad, Ctsa, Ctsb, Cyb5a, Cyc1, Cycs, Cyp1a2, Cyp2a1, Cyp2b2, Cyp2c13, Cyp2c22, Cyp2d1, Cyp2d3,
Cyp2e1, Cyp3a18, Cyp3a2, Cyp3a23-3a1, Cyp3a9, Cyp4f4, Dcaf11, Dcxr, Ddah1, Ddt, Decr2, Dhcr24, Dhrs7, Dmgdh, Dpyd, Dstn, Ebp, Eci3, Eif4ebp3, Eif5, Eno1, Enpp3, Ephx1, Ephx2, Esd,
Etfb, Ethe1, Fbp1, Fbxo3, Fh, Fkbp4, Fmo1, Fmo3, Fmo5, Ftl1, Fuca1, G6pc1, Gapdh, Gas2, Gclc, Gdi2, Gls2, Glud1, Gnmt, Got1, Gpt, Gramd1c, Grina, Gsta4, Gsta5,
Gstm1, Gstm2, Gsto1, Gstt3, Gys2, Hacd3, Hacl1, Hal, Hamp, Hao2, Hpd, Hsd11b1, Hsd17b10, Hsd17b11, Hsd3b7, Hsdl2, Hsp90aa1, Hsp90ab1, Hsp90b1, Hspa5, Hspa8, Id2, Id3, Idh2, Idi1,
Ifi27l2a, Igfbp1, Inmt, Insig2, Klkb1, Kpna2, Krt18, Lactb2, Lcat, Lect2, Eef1a1l2, LOC100361467, Kyat3, LOC100363838, Mup4l1, Serpina3l, Albfm1, Rpl37a-ps12, LOC680367, LOC688090, Rps2-ps42, Manf, Map1lc3b, Masp2, Mat1a,
Mbl2, Mcfd2, Mdh1, Mgst3, Mrpl43, Mst1, mt-Nd1, mt-Nd2, Mthfd1, Mug1, Nat8, Ndfip1, Ndfip2, Ndufb3, Ndufb6, Ndufb9, Ndufs7, Nherf1, Nnmt, Nrbf2, Oat, Orm1, P4hb, Pah, Pccb,
Pck1, Pdhb, Pecr, Pfdn6, Pfn1, Pgk1, Pgrmc1, Phyh, Plin3, Pon3, Por, Ppa1, Ppif, Prdx1, Prdx5, Psma1, Psmb1, Psmb2, Psmb4, Psmb7, Psmc2, Ptp4a1, Qdpr, Rabac1, Rack1,
Ran, Rarres2, Rbp4, Rcl1, Rdh16, Reep3, Retsat, Rab5if, Rbbp4l1, Cfhr4, Rnf125, Rpl10, Rpl11, Rpl12, Rpl15, Rpl18a, Rpl19, Rpl26, Rpl36al1, Rpl41, Rpl7a, Rpl8, Rplp0, Rplp1, Rpn2,
Rps11, Rps15, Rps16, Rps2, Rps21, Rps29, Rps3, Rps5, Rps6, Rps7, Rps8, RT1-A3, RT1-CE12, RT1-Da, RT1-N1, RT1-T24-4, Rtp4, Sar1b, Sdha, Sdhb, Sds, Selenbp1, Selenok, Sephs2, Serp1,
Serpina1, Serpina3m, Slc25a15, Slc25a22, Slc25a25, Slc25a3, Slc33a1, Slc38a4, Slc3a2, SLCO1A2, Slco1b2, Sqor, Sqstm1, Stard10, Sult1a1, Sult1b1, Sult1c2, Tat, Tcp1, Tecr, Tm7sf2, Tmbim4, Tmed2, Tmem205, Tmt1b,
Tob1, Tpmt, Tpt1, Ttc36, Txn1, Txnrd1, Uba52, Ubqln1, Ugp2, Ugt1a7c, Ugt2b, Ugt2b1, Uox, Uqcrc2, Uqcrfs1, Uqcrq, Vamp7, Vapa, Vdac3, Wsb1, Xbp1, Ywhaq, Zfp330

Study: GSE3512
